MGS1067 Murine C2C12 myotube OverExp miR378 6d diff v 3d diff GSE51883
Mus musculus, Enrichr library SysMyo Muscle Gene Sets

Study: GSE51883
Set type: genes differentially expressed in disease samples or models against controls
Resource: http://sys-myo.rhcloud.com/

Up-regulated or higher (201):
Lifr, Ctsd, Tspan13, Duoxa1, Fstl1, Rerg, Crlf1, Adamtsl3, Rasa1, Mcpt8, Ctla2b, Arl4c, Hspb3, Slc40a1, Alcam, Hmga2, Hopx, Timp3, Col1a1, Nudt9, Myot, Fbn1, Postn, Krt19, Hsd11b1,
Colec12, Cst6, Lmcd1, Slc7a2, Epdr1, Gxylt2, Col4a2, Cdh11, Sh3bgr, Uap1l1, Bicc1, Enpp2, Gng11, Ca2, Fez1, Cp, Cd34, Ampd1, Mgst1, Mgp, Tagln, Tubd1, Rflnb, Nox4, Qpct,
Aldh3b1, Irgm1, Otos, Ctla2a, Pdpn, Ccn1, Ghr, Cav1, Cox8b, Dnm3os, Gltp, Cpq, Asb14, H4c9, Itm2b, Bmper, Tcap, Ifitm6, Dpysl3, Gm32819, Klf6, Klf10, Egr2, Pdgfc, Col8a1,
AA414768, Col8a2, Casq1, Igf1, Slc66a3, Ttll5, Cilp, Lztfl1, Atp6v1a, Prrx2, Cyp51, Arl15, Id3, Grhl3, Cap2, Padi2, Col12a1, Prelp, Myo5a, Fam20a, Nrp2, Sh3d19, Cfh, Fos, Sdc2,
Cpne8, Endod1, Serpinb7, Ccn4, Nrep, Fzd1, Ier3, Fmod, Ca3, Rnase4, Lims2, Rbp1, Foxred2, Pik3ip1, Mt1, Insc, Tenm3, Crabp2, Prkg2, Fkbp7, 4930447F24Rik, Sbsn, Vps35, Timp1, Metrnl,
Nefm, Hexb, Ccn2, Bmp4, Cxcr6, Ap4s1, Plaat3, Tmem140, Pdgfrl, Fgfrl1, Gprin3, Fbln5, Adam12, Lpl, Cd302, Clip4, 2310002L09Rik, Stmn2, Trdn, Selenop, Cotl1, Mfap5, Gdf5, Rnd3, Cxcl12,
Arrdc3, Aebp1, C1ra, Htra1, Kcnj12, Itgbl1, Dcn, Mef2c, Hephl1, Rin2, Sfrp2, Anxa8, Emc2, Ptpn3, Pnp, Ier2, Lrrc26, Mybpc2, Irx3, Pdzrn3, Adamts16, Ms4a4d, Eps8, Dynap, Bgn,
Thbs1, Nefl, Mt2, Lox, Gpx1, Cdadc1, Hsd17b13, Dusp6, Gulp1, Cd36, Morrbid, Ptgfrn, Ctxnd1, Pmm1, Il18, Misp3, Mmp2, Apol8, Ighm, Cd24a, Spink4, Myh4, Slit2, Pxdn, Tpm3,
Mss51
